# zimeldine-2012

Organism: Homo sapiens
Source: Harmonizome dataset CMAP Signatures of Differentially Expressed Genes for Small Molecules
Set type: small molecule perturbation
Association: gene-small molecule associations by differential expression of gene following small molecule perturbation
Measurement: gene expression by microarray

Increased expression (98):
- AAMDC (adipogenesis associated Mth938 domain containing)
- ADISSP (adipose secreted signaling protein)
- AP1G2 (adaptor related protein complex 1 subunit gamma 2)
- APOC1 (apolipoprotein C1)
- ARHGAP33 (Rho GTPase activating protein 33)
- ARVCF (ARVCF delta catenin family member)
- ASCC2 (activating signal cointegrator 1 complex subunit 2)
- ATG10 (autophagy related 10)
- AXIN1 (axin 1)
- BCL7A (BAF chromatin remodeling complex subunit BCL7A)
- BICRA (BRD4 interacting chromatin remodeling complex associated protein)
- BLVRB (biliverdin reductase B)
- CACFD1 (calcium channel flower domain containing 1)
- CCSER2 (coiled-coil serine rich protein 2)
- CD1D (CD1d molecule)
- CELSR3 (cadherin EGF LAG seven-pass G-type receptor 3)
- CHAC1 (ChaC glutathione specific gamma-glutamylcyclotransferase 1)
- CHKA (choline kinase alpha)
- CIB2 (calcium and integrin binding family member 2)
- COL4A2 (collagen type IV alpha 2 chain)
- CRTC1 (CREB regulated transcription coactivator 1)
- CRY2 (cryptochrome circadian regulator 2)
- CTRC (chymotrypsin C)
- CX3CR1 (C-X3-C motif chemokine receptor 1)
- DGCR8 (DGCR8 microprocessor complex subunit)
- DHTKD1 (dehydrogenase E1 and transketolase domain containing 1)
- ENOSF1 (enolase superfamily member 1)
- EPOR (erythropoietin receptor)
- EPX (eosinophil peroxidase)
- ESPN (espin)
- FBXO38 (F-box protein 38)
- FCHO1 (FCH and mu domain containing endocytic adaptor 1)
- FYB1 (FYN binding protein 1)
- GPX2 (glutathione peroxidase 2)
- GSTCD (glutathione S-transferase C-terminal domain containing)
- IFT27 (intraflagellar transport 27)
- IL1R1 (interleukin 1 receptor type 1)
- ITSN1 (intersectin 1)
- KIF5A (kinesin family member 5A)
- LAIR2 (leukocyte associated immunoglobulin like receptor 2)
- LETM1 (leucine zipper and EF-hand containing transmembrane protein 1)
- LILRB1 (leukocyte immunoglobulin like receptor B1)
- LPP (LIM domain containing preferred translocation partner in lipoma)
- LUZP1 (leucine zipper protein 1)
- MAP3K20 (mitogen-activated protein kinase kinase kinase 20)
- MAZ (MYC associated zinc finger protein)
- MED18 (mediator complex subunit 18)
- METAP2 (methionyl aminopeptidase 2)
- MFSD11 (major facilitator superfamily domain containing 11)
- NAA80 (N-alpha-acetyltransferase 80, NatH catalytic subunit)
- NBEAL2 (neurobeachin like 2)
- NENF (neudesin neurotrophic factor)
- NIPAL2 (NIPA like domain containing 2)
- NOL6 (nucleolar protein 6)
- NQO1 (NAD(P)H quinone dehydrogenase 1)
- PAFAH1B3 (platelet activating factor acetylhydrolase 1b catalytic subunit 3)
- PAK1IP1 (PAK1 interacting protein 1)
- PBX2 (PBX homeobox 2)
- PECAM1 (platelet and endothelial cell adhesion molecule 1)
- PELI2 (pellino E3 ubiquitin protein ligase family member 2)
- PHACTR2 (phosphatase and actin regulator 2)
- PIGV (phosphatidylinositol glycan anchor biosynthesis class V)
- PIK3R2 (phosphoinositide-3-kinase regulatory subunit 2)
- PIP4K2B (phosphatidylinositol-5-phosphate 4-kinase type 2 beta)
- PKNOX1 (PBX/knotted 1 homeobox 1)
- PMS2P3 (PMS1 homolog 2, mismatch repair system component pseudogene 3)
- PPP1R2 (protein phosphatase 1 regulatory inhibitor subunit 2)
- PRKCSH (PRKCSH beta subunit of glucosidase II)
- QTGAL (queuosine-tRNA galactosyltransferase)
- RALB (RAS like proto-oncogene B)
- RBM5 (RNA binding motif protein 5)
- RBM8A (RNA binding motif protein 8A)
- RCE1 (Ras converting CAAX endopeptidase 1)
- RELA (RELA proto-oncogene, NF-kB subunit)
- RFNG (RFNG O-fucosylpeptide 3-beta-N-acetylglucosaminyltransferase)
- SCAMP1 (secretory carrier membrane protein 1)
- SENP3 (SUMO specific peptidase 3)
- SIPA1 (signal-induced proliferation-associated 1)
- SLC4A2 (solute carrier family 4 member 2)
- SMAD6 (SMAD family member 6)
- SMARCA5 (SNF2 related chromatin remodeling ATPase 5)
- SOCS3 (suppressor of cytokine signaling 3)
- SPDEF (SAM pointed domain containing ETS transcription factor)
- SRPK2 (SRSF protein kinase 2)
- ST3GAL5 (ST3 beta-galactoside alpha-2,3-sialyltransferase 5)
- TCP11L1 (t-complex 11 like 1)
- TINF2 (TERF1 interacting nuclear factor 2)
- TM2D1 (TM2 domain containing 1)
- TMF1 (TATA element modulatory factor 1)
- TSEN2 (tRNA splicing endonuclease subunit 2)
- TSR3 (TSR3 ribosome maturation factor)
- USF2 (upstream transcription factor 2, c-fos interacting)
- VAC14 (VAC14 component of PIKFYVE complex)
- WDHD1 (WD repeat and HMG-box DNA binding protein 1)
- YARS2 (tyrosyl-tRNA synthetase 2)
- ZBTB44 (zinc finger and BTB domain containing 44)
- ZC2HC1A (zinc finger C2HC-type containing 1A)
- ZMAT5 (zinc finger matrin-type 5)

Decreased expression (100):
TOPORS KDELR1 HLA-DRB1 WDR82 PTER COX16 WBP2 ANKRD40 MPDU1 KIFAP3 APH1B EEF1AKMT3 IL2RG ZKSCAN3 FAM174C ZNF140 RHOH ZW10 IMPDH1 UNC13B SGK1 CD38 GORASP1 GBA1LP OXR1
ZMPSTE24 NUDT4 PGRMC1 SGTA ZBTB39 KCNMB1 LINC00339 ADAMTS12 GPHN THAP11 TXLNA LMO2 KRI1 CHRNA2 PCSK7 TYW1 THBS4 ACADM CRIPT FANCF SRSF8 CEP72 ANKRA2 SPI1 RAB11FIP1
RABEPK RCBTB2 PIGL TMEM184B ENDOG HYI IFITM3 MBIP MLYCD PDPR PLCD1 CRNKL1 ZDHHC13 UBE2NL ACTR8 UBXN2B IMPACT FERRY3 ASCC1 DRAM1 CINP ERF DDX31 TRHDE INO80D
RNASEL MOCS2 PRKAG1 MINDY1 EXD2 CHST4 LOC642236 PHLDA2 EVL ABHD3 TPX2 TTBK2 STK17B CATSPERZ GAB2 SIRT1 PALS2 APOBR ATAT1 HMGB3P1 OVGP1 RAB3IL1 RABL3 TMED1 USP48
